# Irinotecan_NCI-H596

Organism: Homo sapiens
Source: Harmonizome dataset Tahoe Therapeutics Tahoe 100M Perturbation Atlas
Set type: drug perturbation
Association: gene-drug perturbation associations by differential expression of gene following drug perturbation
Measurement: gene expression by RNA-seq

Irinotecan perturbation in NCI-H596 cell line (Tahoe Therapeutics)

Increased expression (64):
ROBO2, DST, SLC38A2, FLNB, TMSB10, PABPC1, HSP90AA1, SYT1, SMURF1, MYO1E, CEMIP, NFAT5, ASPH, OXSR1, FMN1, COPA, EXT1, PARD3, MED13, TOP1, EZR, UBA6, RPS6, TBC1D8, FTL,
ERRFI1, ESYT2, NDRG1, PPP3CA, SEMA3A, PSD3, RPL37A, EFNA5, BPTF, HNRNPC, ERBIN, PUM2, ITGA6, AKAP12, SERPINE1, WWOX, PRRC2C, TAS2R14, LMO7, TPT1, RPS12, NAP1L1, ERC2, PPFIBP1, COL5A2,
CD44, GBE1, RPL35A, RNF213, PTPRM, HIVEP2, FNDC3B, TBC1D22A, LDHA, PDE4D, RPS27A, LRRFIP1, GPC6, PTMA

Decreased expression (55):
LAMA4, FN1, EGFR, ERO1A, ITGB1, CD55, CXCL8, VIM, SPAG9, NKD1, DSCAM, MMAB, ELL2, HSP90AB1, HSPA5, JARID2, GAPDH, YBX3, RPS3, EIF1, SBF2, SLTM, HSP90B1, KTN1, HERC4,
USP34, ZSWIM6, JMJD1C, PDLIM5, PKM, MT2A, HNRNPA2B1, RIGI, PRKCA, PTK2, BTAF1, COL6A3, GPRC5A, RUNX1, KMT2C, MYO6, TRIO, CNKSR3, AGAP1, KDM6A, RPLP1, GARS1, ZFAND3, IGF2BP2, TPM4,
ANO6, IMMP2L, FMNL2, RPS8, PLOD2
